Organism: Homo sapiens
Source: Enrichr library LINCS L1000 Chem Pert
Set type: genes differentially expressed after treatment with a drug or compound
Resource: https://clue.io/

Up-regulated or higher (19):
CD4, FDFT1, RECK, BNC2, CRTC3, CRY2, ADH5, NOP14-AS1, AURKA, GABRR2, COL4A3, AGFG2, SLC25A46, DPT, CHN2, CNPPD1, EIF3A, EPRS1, ZNF83

Down-regulated or lower (9):
SEC63, CDK10, CAPRIN1, FERMT2, ARID3B, CALU, COCH, DSN1, CD4

Gene list: CPC002 PC3 24H-aloisine a-10.0
